CRCGN009_HEPG2_24H:N16
Homo sapiens, Harmonizome dataset Carcinogenome Chemical Perturbation Carcinogenicity Signatures

9-ethyl-9h-carbazol-3-amine hydrochloride 2.53 um perturbation at 24 h in HEPG2 (Carcinogenome)

Set type: small molecule perturbation
Association: gene-small molecule perturbation associations by differential expression of gene following small molecule perturbation
Measurement: gene expression by L1000 assay

Increased expression (37):
- MAP7 (microtubule associated protein 7)
- CBR3 (carbonyl reductase 3)
- NR3C1 (nuclear receptor subfamily 3 group C member 1)
- UBQLN2 (ubiquilin 2)
- E2F2 (E2F transcription factor 2)
- NUDT9 (nudix hydrolase 9)
- MYLK (myosin light chain kinase)
- RPP38 (ribonuclease P/MRP subunit p38)
- BACE2 (beta-secretase 2)
- LPAR2 (lysophosphatidic acid receptor 2)
- INPP4B (inositol polyphosphate-4-phosphatase type II B)
- LCN2 (lipocalin 2)
- ATP11B (ATPase phospholipid transporting 11B (putative))
- HERC6 (HECT and RLD domain containing E3 ubiquitin protein ligase family member 6)
- P4HTM (prolyl 4-hydroxylase, transmembrane)
- CIAO3 (cytosolic iron-sulfur assembly component 3)
- HEBP1 (heme binding protein 1)
- ABCC5 (ATP binding cassette subfamily C member 5)
- EPHB2 (EPH receptor B2)
- LOC122526780 (uncharacterized LOC122526780)
- EVL (Enah/Vasp-like)
- IKZF1 (IKAROS family zinc finger 1)
- SRC (SRC proto-oncogene, non-receptor tyrosine kinase)
- PEX11A (peroxisomal biogenesis factor 11 alpha)
- TBXT (T-box transcription factor T)
- SNCA (synuclein alpha)
- SPG11 (SPG11 vesicle trafficking associated, spatacsin)
- HOXA10 (homeobox A10)
- KCNK1 (potassium two pore domain channel subfamily K member 1)
- UCN (urocortin)
- PM20D1 (peptidase M20 domain containing 1)
- SATB1 (SATB homeobox 1)
- HGD (homogentisate 1,2-dioxygenase)
- LYRM1 (LYR motif containing 1)
- CCL2 (C-C motif chemokine ligand 2)
- EGF (epidermal growth factor)
- LRRC47 (leucine rich repeat containing 47)

Decreased expression (19):
PCNA, HERPUD1, IARS2, ITGAE, TARBP1, TXNDC9, LDHD, TOMM34, ZDHHC6, MAPK13, TLE1, CDKN1B, EIF5, ZMIZ1, YME1L1, MACF1, ILK, CASP7, TLR4
